TXNDC17
Homo sapiens, CM4AI KOLF21J CRISPRi Gene Perturbation Atlas, Harmonizome

Up-regulated genes (201):
KRT15, SLC4A1, FBXO17, TMEM71, CCDC198, VCX3B, TMC2, ADRB1, PRSS51, CT55, OLFM4, ZNF688, KRT13, HSD3B7, PCDH8, DHX58, XPNPEP2, ZNF98, MTBP, KCNJ10, FOXP2, ZNF792, GLT6D1, NT5C1A, MUC5B,
AKR7A3, H3-5, SLC7A1, MAJIN, SLX1A, HTD2, CD53, CCDC117, POU2F3, FABP1, CFAP184, SMIM45, MISP, CLEC5A, GSTM5, RNF121, CHRNA6, LRRC36, DLX2, DGCR6, SRGN, SERPINC1, BMP8A, SCIN, CLEC18B,
SLC15A5, SPINK6, LBX2, RGPD6, MS4A14, FAIM2, UCMA, TIMM8B, TG, ABCG5, PASD1, ST3GAL4, XCL1, SMPD1, NANOS3, C1orf105, POPDC2, ZSCAN4, HEY1, H2BC17, CCDC86, SLC6A12, SLC17A6, NKPD1, GOLGA8Q,
MYEOV, SPMAP2L, CARD18, HBD, S100A5, SLC39A5, KLK7, UBQLN3, PGM5, PENK, UPK3B, TMEM229A, ORM2, C16orf78, ANGPTL8, GLYATL1B, SDR16C5, CRYBA4, DHX29, EOMES, SCUBE2, C5AR2, FAM43B, CHRNB2, SERINC4,
ALOX15B, TMEM215, DDI1, MS4A13, FUT3, ST6GALNAC1, ITPKB, PCDHA6, WFDC6, TTLL13, TMEM14B, LIAT1, UTP11, LCTL, HAO2, PADI1, UGP2, ANXA13, SOST, VCF1, KLHL35, RASD2, OR14A16, ZBTB6, CIMIP2C,
CCDC70, ARL14EPL, GABRA4, MPIG6B, MYO5C, SDF4, FAM153A, MKRN3, CLCF1, SH3BGRL3, FBXO47, MAGIX, GLRB, RGSL1, PALMD, CPNE2, PIGX, KIAA1755, AIFM1, CLEC2A, TIAM1, GFI1B, ASB15, TOMM20L, CIB3,
CD99, TRIM50, CLEC20A, PRPH, SLC25A2, TMEM168, GIT2, PRDM5, CLCNKB, KLK5, MSN, GPATCH8, AICDA, CAPN14, LRRC74B, TAF1B, CCR8, IL12RB1, PCDHB7, OR1C1, LGALS2, UCP1, TCAP, YTHDF1, OR52E8,
OR1L8, TPPP2, SPDYE2B, TEKT1, TPSB2, TEX101, COX7C, ARMH2, CCDC17, TMEM235, ZNF442, PPDPFL, CAPN9, CCDC154, PTGFR, RSAD2, RABL2B, RASL11A, COL17A1, EDDM3A, KRT81, GOLGA6D, TPK1, INTS2, BTC,
H4C12
